CPC006 HEC108 6H-niclosamide-10.0
Homo sapiens, Enrichr library LINCS L1000 Chem Pert

Set type: genes differentially expressed after treatment with a drug or compound
Resource: https://clue.io/

Up-regulated or higher (66):
- ABHD2 (abhydrolase domain containing 2, acylglycerol lipase)
- ACD (ACD shelterin complex subunit and telomerase recruitment factor)
- ADAMTS7 (ADAM metallopeptidase with thrombospondin type 1 motif 7)
- ADGRE5 (adhesion G protein-coupled receptor E5)
- AGK (acylglycerol kinase)
- AKR1C2 (aldo-keto reductase family 1 member C2)
- ALDH18A1 (aldehyde dehydrogenase 18 family member A1)
- ALG8 (ALG8 alpha-1,3-glucosyltransferase)
- APMAP (adipocyte plasma membrane associated protein)
- ARID5B (AT-rich interaction domain 5B)
- ATP2A3 (ATPase sarcoplasmic/endoplasmic reticulum Ca2+ transporting 3)
- ATP5F1D (ATP synthase F1 subunit delta)
- ATRX (ATRX chromatin remodeler)
- ATXN10 (ataxin 10)
- ATXN2L (ataxin 2 like)
- BNC2 (basonuclin zinc finger protein 2)
- CALCRL (calcitonin receptor like receptor)
- CALU (calumenin)
- CCL18 (C-C motif chemokine ligand 18)
- CDC14B (cell division cycle 14B)
- CDK16 (cyclin dependent kinase 16)
- CDK5R1 (cyclin dependent kinase 5 regulatory subunit 1)
- CEP83 (centrosomal protein 83)
- CHCHD7 (coiled-coil-helix-coiled-coil-helix domain containing 7)
- CLDN7 (claudin 7)
- CLN8 (CLN8 transmembrane ER and ERGIC protein)
- CNOT6 (CCR4-NOT transcription complex subunit 6)
- CRIPT (CXXC repeat containing interactor of PDZ3 domain)
- CRYZ (crystallin zeta)
- CTRB2 (chymotrypsinogen B2)
- CYP2W1 (cytochrome P450 family 2 subfamily W member 1)
- DCAF11 (DDB1 and CUL4 associated factor 11)
- DCAF6 (DDB1 and CUL4 associated factor 6)
- DCUN1D4 (defective in cullin neddylation 1 domain containing 4)
- DDR2 (discoidin domain receptor tyrosine kinase 2)
- DECR2 (2,4-dienoyl-CoA reductase 2)
- DLEC1 (DLEC1 cilia and flagella associated protein)
- DRD1 (dopamine receptor D1)
- EAF2 (ELL associated factor 2)
- EZH2 (enhancer of zeste 2 polycomb repressive complex 2 subunit)
- FBXL12 (F-box and leucine rich repeat protein 12)
- FBXW10B (F-box and WD repeat domain containing 10B)
- GINS1 (GINS complex subunit 1)
- GK2 (glycerol kinase 2)
- GNL3L (G protein nucleolar 3 like)
- GOLGA1 (golgin A1)
- GRN (granulin precursor)
- IGHM (immunoglobulin heavy constant mu)
- IMPDH1 (inosine monophosphate dehydrogenase 1)
- INTS9 (integrator complex subunit 9)
- KIF2C (kinesin family member 2C)
- NCR1 (natural cytotoxicity triggering receptor 1)
- NRIP3 (nuclear receptor interacting protein 3)
- NSUN6 (NOP2/Sun RNA methyltransferase 6)
- OGDH (oxoglutarate dehydrogenase)
- OXA1L (OXA1L mitochondrial inner membrane insertase)
- PCLAF (PCNA clamp associated factor)
- POLR2I (RNA polymerase II subunit I)
- SLC5A6 (solute carrier family 5 member 6)
- SMG7-AS1 (SMG7 antisense RNA 1)
- SMNDC1 (survival motor neuron domain containing 1)
- STK10 (serine/threonine kinase 10)
- SYK (spleen associated tyrosine kinase)
- TBC1D1 (TBC1 domain family member 1)
- TNFRSF4 (TNF receptor superfamily member 4)
- UGCG (UDP-glucose ceramide glucosyltransferase)

Down-regulated or lower (76):
- ACAA1 (acetyl-CoA acyltransferase 1)
- ADAM28 (ADAM metallopeptidase domain 28)
- ADAMTS8 (ADAM metallopeptidase with thrombospondin type 1 motif 8)
- AKAP13 (A-kinase anchoring protein 13)
- AMIGO2 (adhesion molecule with Ig like domain 2)
- AP2S1 (adaptor related protein complex 2 subunit sigma 1)
- ARHGAP25 (Rho GTPase activating protein 25)
- ARHGAP26 (Rho GTPase activating protein 26)
- ATP2B3 (ATPase plasma membrane Ca2+ transporting 3)
- ATXN1 (ataxin 1)
- BABAM2 (BRISC and BRCA1 A complex member 2)
- BET1 (Bet1 golgi vesicular membrane trafficking protein)
- BEX4 (brain expressed X-linked 4)
- CCND3 (cyclin D3)
- CCNL2 (cyclin L2)
- CD4 (CD4 molecule)
- CENPC (centromere protein C)
- CHD5 (chromodomain helicase DNA binding protein 5)
- CNOT3 (CCR4-NOT transcription complex subunit 3)
- CNOT8 (CCR4-NOT transcription complex subunit 8)
- CPOX (coproporphyrinogen oxidase)
- CTSE (cathepsin E)
- CUL4B (cullin 4B)
- DHRS2 (dehydrogenase/reductase 2)
- DNAH3 (dynein axonemal heavy chain 3)
- DPYSL4 (dihydropyrimidinase like 4)
- DR1 (down-regulator of transcription 1)
- DYRK1B (dual specificity tyrosine phosphorylation regulated kinase 1B)
- EGOT (eosinophil granule ontogeny transcript)
- EML3 (EMAP like 3)
- FEV (FEV transcription factor, ETS family member)
- GAP43 (growth associated protein 43)
- GDI2 (GDP dissociation inhibitor 2)
- GINS3 (GINS complex subunit 3)
- GNG11 (G protein subunit gamma 11)
- GYG2 (glycogenin 2)
- HFE (homeostatic iron regulator)
- IFI44L (interferon induced protein 44 like)
- IFT81 (intraflagellar transport 81)
- IL27RA (interleukin 27 receptor subunit alpha)
- INPP5B (inositol polyphosphate-5-phosphatase B)
- LIG3 (DNA ligase 3)
- LSM14A (LSM14A mRNA processing body assembly factor)
- MAP2K2 (mitogen-activated protein kinase kinase 2)
- MAP3K4 (mitogen-activated protein kinase kinase kinase 4)
- MAP4 (microtubule associated protein 4)
- MARS1 (methionyl-tRNA synthetase 1)
- MEIS3P1 (Meis homeobox 3 pseudogene 1)
- MIA2 (MIA SH3 domain ER export factor 2)
- MLEC (malectin)
- NBR1 (NBR1 autophagy cargo receptor)
- NCK2 (NCK adaptor protein 2)
- NCR3 (natural cytotoxicity triggering receptor 3)
- NEUROG3 (neurogenin 3)
- PGRMC1 (progesterone receptor membrane component 1)
- PHC1 (polyhomeotic homolog 1)
- PLSCR1 (phospholipid scramblase 1)
- PLXNA1 (plexin A1)
- PPFIBP2 (PPFIB scaffold protein 2)
- PPIA (peptidylprolyl isomerase A)
- PSMA7 (proteasome 20S subunit alpha 7)
- PTMA (prothymosin alpha)
- PTPRJ (protein tyrosine phosphatase receptor type J)
- SLC22A1 (solute carrier family 22 member 1)
- SNHG20 (small nucleolar RNA host gene 20)
- SPICE1 (spindle and centriole associated protein 1)
- SSTR3 (somatostatin receptor 3)
- UBR7 (ubiquitin protein ligase E3 component n-recognin 7)
- ZNF329 (zinc finger protein 329)
- ZNF586 (zinc finger protein 586)
- ZNF783 (zinc finger protein 783)
- ZNF787 (zinc finger protein 787)
- ZNF79 (zinc finger protein 79)
- ZNHIT2 (zinc finger HIT-type containing 2)
- ZNHIT3 (zinc finger HIT-type containing 3)
- ZNHIT6 (zinc finger HIT-type containing 6)
